# LJP005 MCF7 24H-PF-477736-0.12

Organism: Homo sapiens
Source: Enrichr library LINCS L1000 Chem Pert
Set type: genes differentially expressed after treatment with a drug or compound
Resource: https://clue.io/

Up-regulated or higher (22):
- DUSP1 (dual specificity phosphatase 1)
- CDKN1A (cyclin dependent kinase inhibitor 1A)
- CAV1 (caveolin 1)
- FABP4 (fatty acid binding protein 4)
- RFX5 (regulatory factor X5)
- GADD45A (growth arrest and DNA damage inducible alpha)
- TFAP2B (transcription factor AP-2 beta)
- ABCC1 (ATP binding cassette subfamily C member 1 (ABCC1 blood group))
- ASPN (asporin)
- TP53I3 (tumor protein p53 inducible protein 3)
- KLF4 (KLF transcription factor 4)
- PCK1 (phosphoenolpyruvate carboxykinase 1)
- ACSL3 (acyl-CoA synthetase long chain family member 3)
- HLA-DQA1 (major histocompatibility complex, class II, DQ alpha 1)
- FOSL1 (FOS like 1, AP-1 transcription factor subunit)
- CALML3 (calmodulin like 3)
- JAG1 (jagged canonical Notch ligand 1)
- TNS1 (tensin 1)
- AREG (amphiregulin)
- CIAO3 (cytosolic iron-sulfur assembly component 3)
- SMAD1 (SMAD family member 1)
- CD200 (CD200 molecule)

Down-regulated or lower (18):
GINS2, TGFBR3, TRIP13, CDC25A, CITED2, HOXC10, HOXC6, IFI44L, SUV39H1, SLC39A8, MAMLD1, SRC, ADRB2, RHOBTB3, NIBAN1, GATM, CCNA2, DPP4
